# ELOVL1

Organism: Homo sapiens
Source: CM4AI KOLF21J CRISPRi Gene Perturbation Atlas, Harmonizome

Up-regulated genes (215):
ZNF534, ACSBG2, CLDN34, DPRX, FOXD1, THPO, OAZ3, MYEOV, SLC10A6, SIX4, TGM3, SULT6B1, GABRA2, TMEM238, CD33, CAPSL, RIC3, PSMB7, TCAF2, KCNC3, HMGN2, MFNG, SLC36A2, PIWIL4, WDFY1,
ABL1, MPP4, OSCAR, RASGRF1, IL15RA, BAHCC1, MPPED1, TBATA, DSG1, GRIN3B, OR10A2, KCNU1, SACK1A, LVRN, RERGL, SYT15, B4GALNT1, OR2B6, OR8A1, VN1R1, CTF1, CDH5, RBM24, GZMM, ARSI,
GIPC3, OSGIN1, LDAH, TRAF1, NR1I2, CATSPERT, RNF148, CSNK2A3, MAGEA12, RUNX3, CELF6, SULT1A4, PKD2L1, RNF17, GFY, PTGDR, CALCA, NR4A3, IL1B, ZC3H15, AFM, PURB, LOC112694756, SLC5A7, GCOM1,
HMX1, LCN9, SLC22A7, CLRN2, PSAPL1, ALDH3A1, IQCN, ARHGAP40, EMILIN3, TUT4, S100G, TNFRSF14, SRSF5, CSRP3, MUSTN1, RGPD1, TNIP3, COL20A1, PCSK4, ESPNL, ALAS2, CFAP126, C11orf16, LPAR5, DNAJC22,
ALOX5AP, HAMP, OVOL3, TRAPPC11, ZCCHC17, SPEGNB, GJB1, ACSL5, PRDM10, CARD9, RAD9B, PAQR6, AKR7L, GH2, MARCHF5, DYNAP, GNB5, ENTPD7, MPIG6B, PTGDS, GMFG, PDE3A, GPR33, MAGEA4, C22orf15,
BMP3, SOHLH1, CD53, EMCN, FOXC2, CASS4, MAMLD1, NT5C, MST1, RFXANK, CEBPD, HCK, CFAP299, ZNF347, TMEM217, HPX, CHRM4, CCNA1, FAIM2, TWIST2, HBZ, LCT, PAG1, DERL1, ZFP57,
GBX1, SPRR1B, HTRA4, WFDC11, FRMPD1, MYH15, ZNF98, IL5, COXFA4L2, GPR17, KIAA1755, OR56A1, TNFSF13, GAD1, S100A1, IRF5, LOC122526780, NTAQ1, PRMT6, YWHAQ, F5, TMEM229A, PAX5, ASTN1, ZCCHC2,
S100A14, ZNF396, KLF1, RASSF10, RIN1, IL17REL, TMPRSS11D, ADAM12, NLRP7, PKP1, PCDHB6, NPPC, BCAS1, LPIN3, DEPP1, TCN1, ZNF519, PCDHGA5, HLX, VWA3A, TMEM40, SMIM36, DLK2, ARMC12, CHAD,
HSPB2, MZB1, FAM3D, RAB7B, IFT25, ARMCX5-GPRASP2, SPMIP11, ATP6V0A4, TSLIG3B, SMOC2, LCN12, AOC3, ZNF317, TF, ISL2
